Organism: Homo sapiens
Source: Enrichr library LINCS L1000 Chem Pert
Set type: genes differentially expressed after treatment with a drug or compound
Resource: https://clue.io/

Up-regulated or higher (28):
- ADD3 (adducin 3)
- COL9A3 (collagen type IX alpha 3 chain)
- SORBS3 (sorbin and SH3 domain containing 3)
- EXOSC4 (exosome component 4)
- USP14 (ubiquitin specific peptidase 14)
- CTSV (cathepsin V)
- KLF5 (KLF transcription factor 5)
- IFI27 (interferon alpha inducible protein 27)
- H1-0 (H1.0 linker histone)
- PRPF4 (pre-mRNA splicing tri-snRNP complex factor PRPF4)
- TXNIP (thioredoxin interacting protein)
- E2F2 (E2F transcription factor 2)
- LDHB (lactate dehydrogenase B)
- TRIM2 (tripartite motif containing 2)
- CD9 (CD9 molecule)
- PRPS2 (phosphoribosyl pyrophosphate synthetase 2)
- GSTP1 (glutathione S-transferase pi 1)
- PRAME (PRAME nuclear receptor transcriptional regulator)
- LGALS3 (galectin 3)
- LCN2 (lipocalin 2)
- FGFR3 (fibroblast growth factor receptor 3)
- ARG2 (arginase 2)
- GSTM3 (glutathione S-transferase mu 3)
- CKB (creatine kinase B)
- MLF1 (myeloid leukemia factor 1)
- CRIP1 (cysteine rich protein 1)
- ATMIN (ATM interactor)
- CASP10 (caspase 10)

Down-regulated or lower (34):
- TNC (tenascin C)
- IGLV2-23 (immunoglobulin lambda variable 2-23)
- CPA3 (carboxypeptidase A3)
- IGFBP5 (insulin like growth factor binding protein 5)
- ITFG1 (integrin alpha FG-GAP repeat containing 1)
- FGF13 (fibroblast growth factor 13)
- NRP1 (neuropilin 1)
- KAT6B (lysine acetyltransferase 6B)
- CUX1 (cut like homeobox 1)
- VCAN (versican)
- TPSAB1 (tryptase alpha/beta 1)
- CSF2RB (colony stimulating factor 2 receptor subunit beta)
- ZMYM2 (zinc finger MYM-type containing 2)
- HP (haptoglobin)
- ANPEP (alanyl aminopeptidase, membrane)
- ZBTB16 (zinc finger and BTB domain containing 16)
- IGKV4-1 (immunoglobulin kappa variable 4-1)
- AZGP1 (alpha-2-glycoprotein 1, zinc-binding)
- MLPH (melanophilin)
- IGHM (immunoglobulin heavy constant mu)
- ITGB6 (integrin subunit beta 6)
- TBC1D9B (TBC1 domain family member 9B)
- CLC (Charcot-Leyden crystal galectin)
- TGM2 (transglutaminase 2)
- CHI3L1 (chitinase 3 like 1)
- NEBL (nebulette)
- FCER1A (Fc epsilon receptor Ia)
- NPY1R (neuropeptide Y receptor Y1)
- TPSB2 (tryptase beta 2)
- VPS28 (VPS28 subunit of ESCRT-I)
- GSTT1 (glutathione S-transferase theta 1)
- LOXL1 (lysyl oxidase like 1)
- LY96 (lymphocyte antigen 96)
- CRABP1 (cellular retinoic acid binding protein 1)

Set: LJP008 PC3 24H-decitabine-10
